Gene list: GSE226316_4_v_2_tead2_mouse
Species: Mus musculus (genes given as human orthologs)
Database: Harmonizome dataset RummaGEO Gene Perturbation Signatures
Description: serum escs rnaseq strain c57bl/6 culture method wildtype e14 cells vs 2i ko tead2 rnaseq strain c57bl/6 culture method knockout e14 cells (RummaGEO, )
Study: GSE226316
Link: https://rummageo.com/term-search?q=GSE226316
Set type: gene perturbation
Association: gene-gene perturbation associations by differential expression of genes across RNA-seq samples from NCBI GEO
Measurement: gene expression by RNA-seq

Increased expression (1185):
AARD, AARS1, AATF, ABCB5, ABCB7, ABCE1, ABHD5, ABI1, ACAN, ACO2, ACOT11, ACSL1, ACSS3, ADAD2, ADAM9, ADCK5, ADGRE5, ADIPOR1, ADRA1D, ADSL, AFF3, AGFG1, AGPAT5, AIF1L, AJUBA,
AK7, ALAS1, ALCAM, ALOX12, AMOTL2, ANAPC10, ANK2, ANKH, ANKRD28, ANKRD44, ANKRD45, ANKRD54, ANLN, ANO3, ANP32B, ANPEP, ANXA2, ANXA3, AP1M1, AP2M1, APOB, APOBR, AQP3, ARAP2, ARFGEF1,
ARFGEF3, ARG2, ARHGAP10, ARHGAP29, ARHGAP42, ARHGEF40, ARIH2, ARL2BP, ARL4D, ARMCX5, ARPC5, ASF1A, ATAD2B, ATF6, ATF7IP2, ATG101, ATG4D, ATMIN, ATP11A, ATP1B3, ATP2A2, ATP2C2, ATP6V1A, ATP6V1B2, ATP8B1,
AURKC, AVEN, AZIN1, B3GNT5, B4GALT4, BABAM1, BABAM2, BAG1, BAK1, BARHL2, BASP1, BAZ1A, BBS2, BBX, BCAR1, BCHE, BEND4, BICC1, BIN1, BLMH, BLZF1, BMP1, BMP6, BRAP, BRD1,
BRD7, BRDT, BRF2, BRINP1, BRSK1, BTBD10, BTD, BUB1, C11orf87, C14orf39, C16orf89, C20orf204, C3orf70, C5orf15, C8orf76, CAB39, CACNA1I, CACYBP, CALCOCO1, CALCR, CALD1, CALR, CALU, CAMK1, CAMK2A,
CAPN2, CAPN7, CAPNS1, CAPZA2, CARMIL1, CASK, CASKIN1, CASP8, CASQ1, CAST, CATSPERZ, CBFB, CBR3, CBX4, CBX5, CC2D1A, CCAR1, CCDC15, CCDC160, CCDC34, CCDC88B, CCN2, CCPG1, CD300LB, CD37,
CD55, CD84, CD8A, CDC16, CDC42, CDC45, CDC50A, CDC5L, CDH5, CDIPT, CDK11B, CDKN2AIP, CDR2, CDV3, CELF2, CEMIP, CENPT, CENPU, CEP76, CERT1, CFAP92, CFL2, CGGBP1, CHD1L, CHD9,
CHKA, CHM, CHMP1A, CHRNA4, CHST2, CHST7, CHSY3, CHTF18, CIAPIN1, CIDEC, CILP2, CITED2, CLCN3, CLCN5, CLMP, CLPS, CMIP, CNGA3, CNKSR2, CNN3, CNOT6L, CNOT7, CNTFR, CNTLN, CNTNAP3,
COBLL1, COCH, COG4, COL13A1, COL15A1, COL2A1, COL9A2, COLEC12, COLGALT2, COPB2, COX15, COXFA4L3, CPB2, CPD, CPEB3, CPM, CPNE2, CPNE4, CPNE8, CPOX, CRELD2, CRYBG3, CSAD, CSGALNACT2, CSNK1E,
CSNK2A2, CSRNP1, CSRNP2, CTDSPL, CTNNA1, CTSG, CTSH, CUL2, CUL3, CUL7, CWH43, CX3CL1, CXCL14, CYC1, CYCS, CYLD, CYRIB, CYTH2, CYTH3, DAAM1, DAZAP2, DBF4, DCAF6, DCUN1D1, DCUN1D2,
DCUN1D5, DDIAS, DDX4, DDX49, DDX5, DEF6, DEGS1, DEK, DEPDC1, DEPTOR, DERL1, DESI1, DEUP1, DGAT2, DGKB, DHPS, DIS3L, DISP3, DLAT, DLD, DLK1, DLX5, DMKN, DMRT2, DMRT3,
DMRTB1, DNAAF5, DNAAF6, DNAJA2, DNAJB13, DNAJB6, DNAJB9, DNAJC2, DNM1L, DNM2, DNPEP, DNTTIP2, DOCK2, DOCK3, DPF3, DPP4, DPPA2, DSC2, DSC3, DSE, DSG3, DUSP10, DUSP5, DUSP9, DYNC1LI1,
DYNC1LI2, DZIP1L, DZIP3, E2F7, EBP, ECPAS, ECT2, EDA, EFR3A, EGLN1, EHD1, EIF2S2, EIF3D, EIF3L, EIF4B, EIF4E2, EIF4G2, EIF5, ELAPOR2, ELL, ELOVL6, ELP4, EMC8, ENDOD1, ENPP4,
EOMES, EPB41L1, EPHA7, EPHB2, EPS15L1, ERBB3, ERF, ERGIC2, ERI1, ERICH1, ERLIN2, ERMP1, ESCO1, ESX1, ETF1, ETNK1, EVA1A, EVI5, EXT1, EZH2, EZR, FAF1, FAM111A, FAM149A, FAM151A,
FAM171A1, FAM171B, FAM184A, FAM32A, FANCA, FANCB, FANCI, FARSA, FBP1, FBXO25, FBXO41, FBXO8, FBXW7, FBXW9, FCGBP, FDPS, FGF1, FGF13, FIG4, FIGNL2, FIP1L1, FKBP8, FLNB, FMNL2, FOLR1,
FOXA1, FOXC2, FOXO6, FRK, FSTL1, FTH1, FTO, FUBP1, FURIN, FYN, FZD2, FZD6, GAB1, GABARAPL2, GABPB1, GALNT2, GALNT6, GALNT7, GALR1, GAST, GATA4, GATA6, GATM, GCA, GCLM,
GDF5, GFRA1, GFRA3, GGA1, GINS4, GIPC1, GLMN, GMFB, GMPR2, GNAI1, GNAL, GNAS, GNL2, GNPAT, GOLGA7, GOLM2, GOT2, GPBP1, GPC4, GPD2, GPR63, GPT2, GPX1, GRAMD2B, GRB14,
GRHL1, GRIA4, GRM2, GRSF1, GSDMD, GSR, GTF3C6, GTPBP1, GYS1, H1-10, HACD4, HAND2, HAP1, HARS1, HAUS4, HBEGF, HDGFL3, HEATR3, HECW2, HEG1, HEPACAM, HERPUD1, HERPUD2, HES1, HHIP,
HIVEP2, HIVEP3, HMGB2, HMGCS1, HMGN5, HMGXB4, HMX3, HNF1B, HNRNPA1, HNRNPA2B1, HOMER2, HOXA1, HOXA10, HOXA2, HOXA3, HOXA5, HOXA7, HOXD1, HOXD13, HOXD4, HOXD8, HOXD9, HPSE, HSD17B14, HSDL1,
HSF1, HSP90AA1, HSP90AB1, HSPA14, HSPA5, HSPBP1, ID3, IDI1, IER2, IFT74, IGSF10, IKZF1, IL13RA1, IL1R1, INA, ING2, INHBB, INPP4B, INPP5A, INPP5D, INSYN1, INTS10, INTS8, IPO7, IPO9,
IQGAP2, IRF2BPL, IRF5, ISM1, ITFG1, ITGA3, ITGA5, ITGB1, ITGB3, ITGB5, ITGB7, ITPK1, JAK1, JARID2, JMJD8, JUND, KANSL2, KARS1, KAT7, KATNB1, KCNA7, KCNF1, KCNG4, KCNJ12, KCNK1,
KCNQ4, KCTD10, KCTD12, KDM1A, KIAA0930, KIF23, KLF2, KLHDC4, KLHL2, KLHL6, KLRG2, KPNA1, KPNA4, KRT12, KRT14, KRT20, KRT8, KRT84, LACTB, LAMA3, LARP1B, LARP4, LASP1, LAYN, LBX1,
LEMD1, LEPR, LETMD1, LGALS9, LHFPL1, LHX2, LIG4, LIN28B, LMO4, LNPK, LOC124904660, LONRF1, LONRF3, LPO, LRPAP1, LRRC27, LRRC59, LRRC75A, LRRC8B, LRRC8C, LRRCC1, LRRFIP1, LSG1, LTBP1, LTV1,
LVRN, LXN, LZTFL1, MAEL, MAF1, MAFA, MAK16, MALL, MAMLD1, MAN2A1, MAP2K4, MAP2K7, MAP3K15, MAPKAPK5, MARCHF11, MASTL, MATR3, MBNL1, MBNL2, MBOAT1, MBTPS1, MCL1, MCM5, MCPH1, MCRS1,
ME2, MEGF11, MELK, MEP1B, MESD, MEST, MFHAS1, MGAT4A, MGLL, MIA2, MICU3, MID1IP1, MINDY1, MLF1, MLKL, MLLT11, MLLT3, MME, MMP15, MMP2, MMP28, MMP9, MN1, MNMIP1, MOK,
MON1B, MORC4, MOV10L1, MPC1, MPDZ, MPHOSPH6, MPHOSPH8, MREG, MRPL13, MRPL46, MRPS22, MRPS31, MSLN, MSMO1, MSX2, MTBP, MTF2, MTFR1, MTM1, MTMR2, MTMR7, MTUS1, MUC13, MVD, MYADM,
MYCBP2, MYG1, MYH10, MYH13, MYH4, MYL11, MYO1B, MYO1D, MYO1F, MYO1G, MYO7A, MYO7B, MYRF, N4BP1, NAA15, NAA50, NACC1, NAE1, NAF1, NANOG, NANOS3, NAP1L3, NASP, NCAPG, NCAPH2,
NCF2, NDFIP2, NDRG1, NECAB2, NEIL3, NEK1, NEK2, NEMF, NETO2, NFAM1, NFATC2IP, NFE2, NLRC5, NMD3, NOL11, NOL12, NONO, NOP14, NOX4, NPL, NPNT, NPTXR, NQO1, NQO2, NR3C1,
NR4A1, NR6A1, NRG2, NRK, NSF, NT5C2, NUB1, NUCLEOLIN, NUDT4, NUP133, NUP88, NUP93, NUS1, OFD1, OGFOD1, OLFM1, ONECUT2, OPLAH, OR13J1, ORAI1, ORC2, ORC6, OSBPL8, OSGIN1, OTUD1,
OTUD6A, OTULIN, OTX1, OXNAD1, P2RY1, P4HA3, P4HTM, PABPC4, PACSIN2, PAK3, PALLD, PALS1, PALS2, PAPSS2, PARD3, PARM1, PARVA, PAWR, PAX6, PBX3, PCBP2, PCDHGB1, PCED1B, PCGF5, PCID2,
PCM1, PCSK1, PCSK6, PDE3B, PDF, PDGFRL, PDHX, PDK3, PDLIM5, PDLIM7, PDXP, PEG10, PELI1, PERP, PGRMC1, PHETA2, PHF21B, PHKB, PHLDA1, PHLDB2, PHLPP2, PIBF1, PICALM, PIEZO1, PITX2,
PLAC8, PLB1, PLCD1, PLCG2, PLCXD2, PLEKHA3, PLEKHA6, PLEKHB1, PLEKHM2, PLXDC2, PMEPA1, PNPLA3, PNPLA8, PNPT1, POLB, POLD3, POLR3H, PON2, PON3, POP1, PORCN, POU6F1, PPFIBP1, PPHLN1, PPM1L,
PPP1CB, PPP1R18, PPP1R9A, PPP2CA, PPP2CB, PPP2R5B, PRC1, PRCP, PRDX5, PRELID3B, PRKCB, PRKD1, PRMT2, PRPF3, PRPF39, PRPF40A, PRR13, PRR35, PRR5, PRRX2, PRTG, PSMC6, PSMD7, PSME3IP1, PTK2,
PTP4A2, PTPMT1, PTPN14, PTPN6, PTPRU, PUF60, PUM3, PXDN, PXT1, QSOX1, R3HCC1, R3HDML, RAB10, RAB39A, RAB3IP, RAB8A, RACGAP1, RAD17, RAD21L1, RAD23A, RAP1B, RAPGEF3, RAPGEF5, RARB, RARG,
RARS1, RASIP1, RB1, RBBP7, RBBP8, RBM20, RBM24, RBM34, RBM39, RBPJ, RFTN1, RFWD3, RFXANK, RGS8, RHCG, RHOA, RHOBTB1, RHOBTB3, RIPOR1, RLBP1, RND1, RNF128, RNF13, RNF139, RNF144B,
RNF168, RNF19B, RNF217, ROBO3, ROBO4, RPA1, RPAP3, RPF1, RPGRIP1L, RPS6KA3, RRAS2, RRM2, RRP15, RRP7A, RTL6, RTN4, RTN4RL1, RTN4RL2, RWDD4, SAMD12, SAMTOR, SAP30, SATB1, SCAF11, SCN3A,
SCX, SDF4, SELENOI, SELENOT, SEMA3C, SEMA3G, SENP1, SEPTIN3, SERINC1, SESN1, SETBP1, SETD7, SF3B3, SFMBT1, SFRP5, SGF29, SGMS2, SGO2, SH3BGRL, SH3BP1, SH3BP5, SH3GLB1, SH3RF1, SH3TC1, SHARPIN,
SHCBP1, SHISA7, SHISA8, SIAH2, SIX1, SLAIN2, SLAMF9, SLC10A7, SLC15A1, SLC16A10, SLC1A3, SLC25A13, SLC25A17, SLC25A25, SLC28A1, SLC28A3, SLC30A4, SLC35D1, SLC36A4, SLC38A1, SLC38A4, SLC38A8, SLC43A1, SLC43A3, SLC4A8,
SLC4A9, SLC51A, SLC71A1, SLC71A2, SLC7A2, SLC7A6OS, SLC7A8, SLTM, SLU7, SMAD1, SMARCA2, SMARCA5, SMARCE1, SMC4, SMC5, SMC6, SMIM13, SMIM3, SMIM40, SMNDC1, SMPDL3B, SMYD5, SNCB, SNU13, SNW1,
SNX7, SNX9, SOBP, SPARC, SPATA22, SPATA31F1, SPG7, SPRYD3, SPTB, SPTBN2, SPTY2D1, SPZ1, SRI, SRP72, SRPRA, SRSF2, SS18, SSH2, SSR1, SSRP1, SSX2IP, ST13, ST3GAL2, STAM2, STEAP1,
STEAP2, STEAP3, STK26, STK39, STOX2, STRN3, STXBP6, SUCO, SYCE1, SYDE2, SYT4, SYTL5, TACSTD2, TADA3, TAF2, TAF9, TAFA5, TAMALIN, TANC2, TANK, TASOR2, TAT, TAX1BP1, TBC1D12, TBC1D19,
TBC1D22A, TBC1D31, TBC1D5, TBX20, TCAF1, TCAF2, TCF23, TCF25, TCP1, TDRKH, TDRP, TENT4B, TERB1, THAP4, THEM4, THY1, TIE1, TIMP2, TLE6, TLK2, TLL1, TLX3, TMA16, TMEM106A, TMEM119,
TMEM120B, TMEM165, TMEM181, TMEM184B, TMEM217, TMEM229B, TMEM231, TMEM65, TMEM79, TMPRSS2, TMX3, TNFSF13, TNKS, TOB1, TOB2, TOP1, TOX3, TPM1, TPM4, TPRG1L, TRAM1L1, TRAPPC11, TRDMT1, TRIB1, TRIM26,
TRIML2, TRIOBP, TRIR, TRMT1, TROAP, TRPM6, TSNAX, TSPAN12, TTC17, TTC34, TTC39C, TTI1, TTLL12, TTLL3, TUBA1A, TUBA1B, TUBA1C, TUBG1, TUNAR, TUSC3, TWIST1, TXNDC9, TXNL4A, TYMS, UBE2D3,
UBE2J1, UBE2S, UBE2Z, UBR3, UBXN2A, UBXN8, UFD1, UFM1, UGCG, UMPS, UPF3A, URI1, USP12, USP14, UTP18, UTP4, VASH1, VAV1, VCP, VDAC3, VDR, VPS35, VPS37A, VPS54, VRK2,
VRK3, VSIR, VTCN1, VWA3B, WDR36, WDR47, WDTC1, WHAMM, WIPF1, WNT3A, WNT8A, WWC2, WWP2, WWTR1, XAB2, XIRP1, XK, XPNPEP3, XPR1, XRCC6, XRRA1, YAF2, YBX1, YWHAH, ZAN,
ZBTB10, ZBTB44, ZBTB7C, ZC3H18, ZC3H3, ZCCHC3, ZCRB1, ZDHHC15, ZDHHC18, ZDHHC2, ZDHHC23, ZDHHC7, ZFAND5, ZFHX3, ZFHX4, ZFPM1, ZFYVE28, ZMIZ1, ZMYM3, ZNF341, ZNF362, ZNF365, ZNF385A, ZNF423, ZNF521,
ZNF575, ZNF605, ZNF654, ZNF711, ZNF740, ZNF800, ZNRF1, ZNRF2, ZP3, ZSWIM2

Decreased expression (1076):
ABCA1, ABCA7, ABCB6, ABCC1, ABCC2, ABCD4, ABCG1, ABHD16A, ABLIM1, ACAP1, ACKR3, ACO1, ACOX3, ACOXL, ACRBP, ACSS1, ACVR1B, ACVR2B, ADA, ADAM19, ADAMTS5, ADGRB1, ADGRG6, ADGRL1, ADH1C,
ADIPOR2, ADRB3, AFAP1L2, AFDN, AGBL4, AGPAT3, AGTRAP, AHNAK2, AHR, AIM2, AK1, AKAP19, AKAP5, AKR7A2, ALDH1A3, ALDH1L1, ALDH4A1, ALDH5A1, ALG1, AMDHD2, AMPD3, AMT, ANKMY1, ANKRD13D, ANKRD16,
ANKRD24, ANKRD27, ANKS1A, ANKS3, ANKZF1, ANO9, ANTKMT, AOC2, AOPEP, AP3S2, APBB3, APEH, APH1A, APMAP, APOD, ARFIP2, ARHGAP17, ARHGAP30, ARHGAP44, ARHGAP45, ARHGAP9, ARHGEF25, ARHGEF3, ARHGEF33, ARID3A,
ARL11, ARL5B, ARMC10, ARMC9, ARMH4, ARNT, ARSA, ASAP3, ASB1, ASB9, ASCL2, ASIP, ASZ1, ATAT1, ATL2, ATP2B4, ATXN7L1, ATXN7L3B, AUH, AXL, B3GNT9, BAIAP2, BCAR3, BDH1, BLCAP,
BMAL2, BNIP5, BRSK2, BSCL2, BSPRY, BTBD2, C1orf159, C1orf21, C1orf50, C2CD2, C2CD5, C2orf68, C6orf120, C6orf15, C8G, C8orf58, C9orf152, CABLES2, CABP1, CACNA1C, CACNG5, CALB2, CALY, CAMK2B, CAMKK1,
CAMKK2, CAMKMT, CAMKV, CAMSAP3, CANX, CARD6, CASP7, CASQ2, CASTOR1, CATIP, CATSPERG, CAV1, CBARP, CBL, CBS, CC2D1B, CCBE1, CCDC13, CCDC163, CCDC8, CCDC80, CCDC85C, CCDC93, CCN4, CCN5,
CD47, CDC14B, CDC20B, CDC25B, CDC42EP2, CDC42EP3, CDCA4, CDCA7, CDH11, CDH3, CDK2, CDKL4, CDKN1B, CDKN1C, CDS1, CDS2, CDYL, CEBPZ, CELF5, CFAP100, CFAP77, CHEK2, CHMP3, CHRD, CHST3,
CHST8, CIITA, CIROP, CKB, CLCN1, CLCN2, CLCN6, CLCN7, CLGN, CLK4, CLMN, CLN3, CLPTM1, CLRN3, CLSTN1, CLTB, CNPY1, COL12A1, COL18A1, COL1A1, COL1A2, COL20A1, COL26A1, COL3A1, COL4A3,
COL4A5, COL5A2, COL6A1, COL6A3, COMMD4, COMTD1, CORO6, CPSF4, CPSF4L, CREB3L2, CREG2, CRISP1, CROCC, CRTAC1, CSNK2A1, CTDSP2, CTNS, CTSA, CYP1B1, CYP20A1, DACT3, DAPP1, DCDC2, DCLK2, DCN,
DCP1B, DDR1, DECR2, DENND6B, DFFB, DHTKD1, DHX57, DHX58, DKK3, DLX4, DMD, DNAJC18, DNAJC6, DNASE2, DNER, DNHD1, DOLPP1, DPP6, DPP7, DPY19L3, DPYS, DQX1, DTX1, DTX3, DUSP26,
DUSP6, DUSP7, DVL2, E2F1, EBF1, ECE1, ECSCR, EEA1, EFNA4, EHHADH, EID1, EIF2AK3, EIF4EBP2, EIF5A2, ELK3, ELMO1, ELMOD3, ELOVL2, EML3, EML4, ENPP3, ENTHD1, ENTPD6, ENTREP3, EPHX1,
EPHX2, EPS8, ESPN, EXOC3L2, EYA1, F2RL1, FADS6, FAM110B, FAM168B, FAM185A, FAM193B, FAM53A, FAM53B, FASTK, FBH1, FBLN2, FBXL12, FBXO10, FBXO11, FBXO4, FBXO44, FBXO7, FEM1B, FEZ2, FGD2,
FGF3, FHL1, FKBP6, FLCN, FLYWCH1, FLYWCH2, FNDC10, FNDC8, FNIP2, FOXJ2, FOXN2, FOXN3, FSCN2, FUT9, FXYD6, G2E3, GABBR1, GALK2, GALR2, GAMT, GANAB, GAPDH, GARNL3, GAS1, GAS2L3,
GATAD2B, GGA2, GGCX, GGTA1, GID4, GIMAP1, GIPR, GJA4, GJB5, GLB1, GLDC, GLI1, GLIS3, GLS2, GMEB1, GNA13, GNG2, GNPDA1, GNPTG, GOLM1, GPA33, GPAT2, GPATCH11, GPBP1L1, GPC2,
GPC3, GPNMB, GPR31, GPR84, GPRC5B, GPX2, GRHL3, GRIK3, GRIK4, GRIN1, GRIN2C, GRK3, GRN, GTF2H3, GUCY2C, GZF1, HABP4, HACL2, HADH, HDAC3, HDAC7, HEATR5B, HEPH, HEXA, HHAT,
HHIPL1, HIC2, HK1, HLCS, HLF, HMGA1, HNRNPLL, HPS4, HPS5, HRH3, HS1BP3, HYAL3, IARS2, ID4, IDH2, IDNK, IFFO2, IFI27L2, IFNGR2, IFNLR1, IFRD2, IFT140, IGF1R, IGF2BP2, IGF2R,
IGSF23, IGSF3, IGSF9B, IKBIP, IKBKE, ILDR1, IMMT, IMPA2, INAVA, INSL3, IP6K1, IPO8, IRAG2, IRGQ, ISYNA1, ITFG2, ITPRIPL1, IVD, IZUMO4, JAG1, JAKMIP1, JMJD7, KANK1, KANK3, KAT14,
KCMF1, KCNA2, KCNC2, KCNH2, KCNH3, KCNH8, KCNK5, KCNMB2, KCNQ1, KCNU1, KCTD17, KCTD21, KDF1, KDM4B, KDM8, KHDC4, KICS2, KIDINS220, KIF5A, KIF5C, KIFC2, KIZ, KLF15, KLHL21, KLHL22,
KLHL8, KNDC1, KREMEN2, L3MBTL1, LAD1, LAMA1, LAMC3, LDAH, LDB1, LDHB, LDHC, LDHD, LDLRAP1, LEFTY2, LHFPL7, LHPP, LIFR, LIMK2, LIN28A, LIN52, LIPC, LMBR1, LMBRD1, LOC728743, LOX,
LOXL3, LPGAT1, LPIN3, LPP, LRIG1, LRP5, LRPPRC, LRRC45, LRTM2, LSM11, LSM12, LTK, LUM, LURAP1, LYSET, LZTS2, MACROH2A2, MAD2L1, MAG, MAGEA10, MAGEA4, MAJIN, MALT1, MAP3K8, MAP4K2,
MAP4K3, MAP7D3, MAPK4, MAPK8IP2, MARCHF8, MARCHF9, MATCAP1, MATN1, MBL2, MC1R, MCAM, MCCC1, MCCC2, MCF2L, MCFD2, MCM8, MCOLN1, MDM4, MED22, METTL25, METTL4, MEX3D, MFSD1, MFSD11, MGAT4B,
MGRN1, MIEF2, MIER1, MIER2, MINDY2, MISP, MITF, MKKS, MMS19, MOGS, MPND, MPV17L, MPZL1, MPZL3, MRM1, MRPL35, MRTFA, MSH2, MSH4, MSH5, MSI1, MSI2, MTA3, MTARC2, MTFP1,
MTMR3, MTUS2, MUTYH, MXD1, MXRA8, MYB, MYCL, MYCN, MYL2, MYL6B, MYO15A, MYO18A, MYOM2, NAA20, NAA80, NABP2, NADK2, NANP, NAPEPLD, NAPG, NAPRT, NAPSA, NCK2, NDFIP1, NEIL2,
NEMP1, NF1, NFIC, NFKBIA, NFXL1, NGLY1, NHLRC1, NHLRC3, NIBAN3, NIPA1, NIPSNAP1, NKX6-2, NLGN2, NME4, NNT, NOVA1, NOVA2, NPEPPS, NR1D1, NR2F6, NT5M, NUDT13, NUDT3, NUP58, NVL,
NWD1, NXF3, NXPE3, NXPH3, NXT2, OGDHL, OR4E2, OSM, OSTM1, OXCT1, P2RX2, PADI2, PALM, PANK2, PAOX, PAQR8, PARD6G, PARP11, PARP3, PAX5, PBX1, PCBP4, PCED1A, PCK1, PCLAF,
PCMTD2, PCOLCE, PCTP, PCYOX1, PCYOX1L, PDE6G, PDGFB, PDHA2, PDK1, PDXK, PDZRN3, PDZRN4, PER1, PEX6, PF4, PFKFB2, PFKL, PFKP, PGAP6, PGBD1, PGC, PGGHG, PGLYRP1, PHACTR2, PHF1,
PHF13, PHKA2, PHLDA2, PIK3CD, PIP4P2, PIP5KL1, PIPOX, PJA1, PKD2L1, PKN1, PKN3, PLBD2, PLCG1, PLCXD1, PLEKHA5, PLEKHG5, PLEKHG6, PLEKHN1, PLPP3, PNKD, PNMA2, PNMA3, PNMA5, PNPO, PNRC2,
POFUT1, POFUT2, POFUT3, POLG2, POLM, POSTN, PPFIA3, PPFIA4, PPFIBP2, PPM1B, PPP1R21, PPP2R5C, PPP4R4, PRDM1, PRDM5, PRELP, PREPL, PREX1, PRKAG2, PRKD3, PRMT3, PRODH, PRPS2, PRR5L, PRRC1,
PRSS16, PSEN2, PTAR1, PTCD1, PTCD3, PTCH1, PTDSS2, PTGR3, PTK7, PTPN9, PTS, PTX3, PUDP, PYGB, PYGO2, RAB11FIP4, RAB11FIP5, RAB24, RAB26, RAB34, RABGAP1L, RABGEF1, RAC2, RAD9A, RALGAPA2,
RALGPS1, RALGPS2, RANBP17, RANBP3, RAP1GAP, RAPSN, RARA, RASGRP2, RASSF2, RAVER2, RBBP9, RBCK1, RBPMS2, REEP1, REPIN1, RETREG1, RETSAT, RFFL, RFT1, RFX2, RFX8, RFXAP, RGL2, RGMA, RGS9,
RGS9BP, RHBDL1, RHNO1, RHOBTB2, RHOV, RHPN2, RIMKLB, RITA1, RMND1, RMND5A, RNASE4, RNF113A, RNF114, RNF181, RNF182, RNF208, RNF216, RNF34, RNF6, RPIA, RPL10A, RRAGB, RRAGC, RRAGD, RUBCNL,
RUFY2, RUNX1T1, RUSC1, SAXO6, SAYSD1, SCARA5, SCGB1C1, SEC31B, SEMA4C, SEMA5B, SEMA6B, SENP7, SENP8, SEPTIN1, SEPTIN10, SEPTIN9, SERBP1, SERINC5, SERPINE1, SFT2D1, SFXN2, SFXN5, SGK3, SGSH, SIGIRR,
SIKE1, SINHCAF, SIRPA, SIRT6, SIX5, SLAIN1, SLC11A1, SLC12A7, SLC12A8, SLC12A9, SLC17A9, SLC22A23, SLC22A5, SLC23A2, SLC24A5, SLC25A1, SLC25A23, SLC25A36, SLC25A44, SLC26A5, SLC27A3, SLC29A2, SLC29A4, SLC2A3, SLC2A8,
SLC30A2, SLC35F6, SLC35H1, SLC39A11, SLC39A13, SLC40A1, SLC43A2, SLC44A5, SLC46A3, SLC4A5, SLC67A1, SLC8A2, SLC8B1, SLC9A8, SLC9B1, SLCO4A1, SMAD3, SMAD9, SMARCD3, SMOC1, SMYD2, SND1, SNX30, SNX32, SNX8,
SOAT1, SOCS5, SOS1, SOSTDC1, SOWAHB, SOX12, SPACA6, SPARCL1, SPIRE1, SPNS1, SPOP, SPOUT1, SPRING1, SPTLC1, SPTLC2, SRBD1, SRPK2, SRSF7, SSTR2, ST3GAL4, ST6GALNAC3, ST6GALNAC6, ST7L, ST8SIA1, ST8SIA2,
STAG3, STAMBPL1, STARD8, STAT3, STAT6, STIM1, STK38, STOML1, STX6, SUCLG1, SULT4A1, SULT6B1, SUMO3, SUN1, SUSD1, SVIL, SYCP2L, SYMPK, SYNE4, SYNGAP1, SYNGR1, SYNGR4, SYPL1, TACC2, TAF8,
TAF9B, TAFA4, TAFAZZIN, TAMM41, TBC1D10A, TBC1D16, TBC1D20, TBKBP1, TBL1XR1, TBL2, TCEA3, TCF19, TCF3, TCF7, TCF7L2, TCIRG1, TCL1A, TCP11L1, TDG, TDP1, TDRD9, TEAD2, TEC, TERB2, TERT,
TESMIN, TEX15, TEX2, TFAP4, TFDP2, TFPI, TGDS, TGFBR2, TGFBR3L, THADA, THBS1, THUMPD2, TIAL1, TLCD4, TM6SF2, TM9SF4, TMC6, TMEM100, TMEM144, TMEM150A, TMEM151B, TMEM164, TMEM176A, TMEM209, TMEM220,
TMEM250, TMEM268, TMEM44, TMEM51, TMEM63A, TMEM63B, TMEM94, TMPRSS5, TMUB2, TNC, TNFRSF19, TNFRSF1A, TNFRSF25, TNNI1, TOMM34, TOR3A, TPI1, TPP1, TPRA1, TRAPPC14, TREML2, TRIM11, TRIM3, TRIM32, TRIM50,
TRIM71, TRPM1, TRPM4, TRUB1, TSC1, TSEN34, TSLIG3C, TSPAN14, TSPAN15, TST, TSTD2, TTC23, TTC38, TTC7A, TTR, TTYH1, TTYH2, TULP3, TXLNB, TYRO3, UAP1L1, UBAC2, UBE2Q1, UBXN2B, ULBP1,
UNC119B, UNC13A, UNC13B, UNC5B, UPP1, USHBP1, USP28, USP35, USP39, USP43, USP49, USP53, VAMP2, VANGL1, VANGL2, VEGFB, VEZF1, VKORC1L1, VPS26A, VRK1, VSIG10, VSX1, VTI1A, VWA8, VWF,
WASF3, WDCP, WDFY4, WDR5, WDR70, WDR82, WDR86, WDR93, WDSUB1, WIPI2, WIZ, WNT6, XNDC1N, XRCC3, XTBD1, YBEY, YDJC, YOD1, ZBTB12, ZBTB24, ZBTB25, ZC2HC1A, ZCCHC7, ZDHHC14, ZER1,
ZFP36L1, ZFP36L2, ZKSCAN7, ZKSCAN8, ZMAT4, ZNF2, ZNF217, ZNF239, ZNF316, ZNF35, ZNF354C, ZNF358, ZNF385B, ZNF395, ZNF445, ZNF579, ZNF606, ZNF652, ZNF660, ZNF689, ZNF746, ZNF787, ZRANB3, ZSCAN26, ZSWIM1,
ZSWIM9
